# BRD-K05104363_PD-184352_HT29_24_h_1.11_um

Organism: Homo sapiens
Source: Harmonizome dataset LINCS L1000 CMAP Signatures of Differentially Expressed Genes for Small Molecules
Set type: small molecule perturbation
Association: gene-small molecule associations by differential expression of gene following small molecule perturbation
Measurement: gene expression by L1000 assay

Increased expression (189):
1060P11.3, ABCC3, ACKR3, ACOT13, ACSF2, ADD3, ADH1C, AGR2, AIF1, ALDH1A1, ALDH2, ALDH5A1, ALDH7A1, AMACR, ANK3, ANXA4, ARL6IP5, ARMCX3, ASAH1, ASS1, ATF3, ATP9A, BBLN, BDH2, BEX4,
BNIP3L, BTG1, C14orf132, C1RL, CAT, CBLB, CCNG1, CCNG2, CCPG1, CD24, CD59, CDC50B, CDH1, CFB, CFD, CHI3L1, CHMP6, CLIC5, COX5B, CP, CRYAB, CRYL1, CX3CL1, CXADR, CYP4B1,
DDAH2, DDX17, DDX3Y, DDX60, DECR1, DEFB1, DNAJB2, DSP, EFNA1, EIF1AY, EPB41L4B, ERBB2, ERBB3, F13A1, FAM13A, FCGBP, FGFR2, FOLR1, FOXO4, FUCA1, FXYD3, GAA, GALNT12, GOLPH3L, GPR137B,
GPX3, GRAMD2B, GSN, GSTA4, H2AC6, H2BC5, HBP1, HEPH, HMGCS2, HPGD, HSD17B4, HSPA2, HTATIP2, IFI6, IFIT1, IGBP1, ITM2C, KLF5, KLHL24, KRT20, KRT7, LCN2, LGALS3, LXN, LY75,
MAOA, MAPT, MATN2, MKRN1, MVP, MXI1, NBR1, NCOA2, NEBL, NMRK1, NUPR1, OAS1, ORAI3, PBLD, PBXIP1, PDCD4, PDZK1IP1, PHYH, PIK3C2B, PIK3IP1, PINK1, PIP5K1B, PJA2, PLBD1, PLCB4,
PNRC1, PPFIBP2, PPIC, PROM1, PROS1, PTN, PTPRK, QPRT, RAB11FIP1, RAPGEF2, RARRES1, RBM47, RNF128, RPS11, RPS4Y1, RRAGC, RSRP1, SAT1, SELENBP1, SELENOP, SERINC5, SESN1, SH3BGRL, SH3YL1, SKAP2,
SLC26A2, SLC26A3, SLC2A10, SLC4A4, SLC67A1, SLPI, SOX4, SPATA20, SPINK1, SPINT2, SULT1A1, TCFL5, TFPI, TMC5, TNFSF10, TNNC1, TNS1, TPP1, TRIM29, TSC22D3, TSPAN3, TSPAN31, TSPYL5, TST, TTC3,
TTC39A, TXNIP, UBL3, UCP2, UQCRB, VAMP8, VPS13C, VWA5A, WBP1L, WDTC1, YPEL5, ZBTB10, ZFP36L2, ZKSCAN1

Decreased expression (112):
- MTCL1 (microtubule crosslinking factor 1)
- SRM (spermidine synthase)
- SLC7A5 (solute carrier family 7 member 5)
- NOP56 (NOP56 ribonucleoprotein)
- PUM3 (pumilio RNA binding family member 3)
- FOXM1 (forkhead box M1)
- BRIX1 (biogenesis of ribosomes BRX1)
- OIP5 (Opa interacting protein 5)
- POLR1G (RNA polymerase I subunit G)
- HAL (histidine ammonia-lyase)
- CDK1 (cyclin dependent kinase 1)
- PA2G4 (proliferation-associated 2G4)
- EXO1 (exonuclease 1)
- AIM2 (absent in melanoma 2)
- CCDC86 (coiled-coil domain containing 86)
- FEN1 (flap structure-specific endonuclease 1)
- CHEK2 (checkpoint kinase 2)
- NOP16 (NOP16 nucleolar protein)
- NOP2 (NOP2 nucleolar protein)
- RFC2 (replication factor C subunit 2)
- SKP2 (S-phase kinase associated protein 2)
- CDC25A (cell division cycle 25A)
- TYMS (thymidylate synthetase)
- MCM7 (minichromosome maintenance complex component 7)
- ODC1 (ornithine decarboxylase 1)
- PHLDA2 (pleckstrin homology like domain family A member 2)
- MAD2L1 (mitotic arrest deficient 2 like 1)
- CDC6 (cell division cycle 6)
- JMJD6 (jumonji domain containing 6, arginine demethylase and lysine hydroxylase)
- STK17A (serine/threonine kinase 17a)
- NRGN (neurogranin)
- CXCL9 (C-X-C motif chemokine ligand 9)
- RRP15 (ribosomal RNA processing 15 homolog)
- MCM4 (minichromosome maintenance complex component 4)
- MCM6 (minichromosome maintenance complex component 6)
- PRC1 (protein regulator of cytokinesis 1)
- NME1 (NME/NM23 nucleoside diphosphate kinase 1)
- XIST (X inactive specific transcript)
- EREG (epiregulin)
- TRIP13 (thyroid hormone receptor interactor 13)
- PTGS2 (prostaglandin-endoperoxide synthase 2)
- PLK1 (polo like kinase 1)
- POLE2 (DNA polymerase epsilon 2, accessory subunit)
- DTL (denticleless E3 ubiquitin protein ligase adapter)
- LSM7 (LSM7 homolog, U6 small nuclear RNA and mRNA degradation associated)
- CTPS1 (CTP synthase 1)
- PHLDA1 (pleckstrin homology like domain family A member 1)
- IER3 (immediate early response 3)
- HNRNPAB (heterogeneous nuclear ribonucleoprotein A/B)
- FASN (fatty acid synthase)
- NUSAP1 (nucleolar and spindle associated protein 1)
- CPB1 (carboxypeptidase B1)
- MCM10 (minichromosome maintenance 10 replication initiation factor)
- MELK (maternal embryonic leucine zipper kinase)
- FST (follistatin)
- MYBL2 (MYB proto-oncogene like 2)
- ITGAE (integrin subunit alpha E)
- FOSL1 (FOS like 1, AP-1 transcription factor subunit)
- ZWINT (ZW10 interacting kinetochore protein)
- CENPU (centromere protein U)
- GINS1 (GINS complex subunit 1)
- CIT (citron rho-interacting serine/threonine kinase)
- BIRC5 (baculoviral IAP repeat containing 5)
- CDC45 (cell division cycle 45)
- RFC5 (replication factor C subunit 5)
- NOLC1 (nucleolar and coiled-body phosphoprotein 1)
- ORC6 (origin recognition complex subunit 6)
- AGPAT5 (1-acylglycerol-3-phosphate O-acyltransferase 5)
- EGR1 (early growth response 1)
- CANT1 (calcium activated nucleotidase 1)
- P2RX5 (purinergic receptor P2X 5)
- ATAD2 (ATPase family AAA domain containing 2)
- DUSP6 (dual specificity phosphatase 6)
- PRMT1 (protein arginine methyltransferase 1)
- TIPIN (TIMELESS interacting protein)
- CCNA2 (cyclin A2)
- NPM3 (nucleophosmin/nucleoplasmin 3)
- DDX10 (DEAD-box helicase 10)
- RRS1 (regulator of ribosome synthesis 1)
- PNO1 (partner of NOB1 homolog)
- UCK2 (uridine-cytidine kinase 2)
- UBE2S (ubiquitin conjugating enzyme E2 S)
- CHEK1 (checkpoint kinase 1)
- TPX2 (TPX2 microtubule nucleation factor)
- PCLAF (PCNA clamp associated factor)
- MRTO4 (MRT4 homolog, ribosome maturation factor)
- PAICS (phosphoribosylaminoimidazole carboxylase and phosphoribosylaminoimidazolesuccinocarboxamide synthase)
- LMNB2 (lamin B2)
- DDX39A (DExD-box helicase 39A)
- RFC3 (replication factor C subunit 3)
- PCNA (proliferating cell nuclear antigen)
- CAVIN1 (caveolae associated protein 1)
- SNRPB (small nuclear ribonucleoprotein polypeptides B and B1)
- BOP1 (BOP1 ribosomal biogenesis factor)
- FKBP11 (FKBP prolyl isomerase 11)
- AKAP12 (A-kinase anchoring protein 12)
- RAD51 (RAD51 recombinase)
- DBF4 (DBF4-CDC7 kinase regulatory subunit)
- HMGB2 (high mobility group box 2)
- TMEM158 (transmembrane protein 158)
- YKT6 (YKT6 vesicular SNARE protein)
- INPP1 (inositol polyphosphate-1-phosphatase)
- GINS2 (GINS complex subunit 2)
- MCM5 (minichromosome maintenance complex component 5)
- MYBL1 (MYB proto-oncogene like 1)
- H2AX (H2A.X variant histone)
- MCM2 (minichromosome maintenance complex component 2)
- PBK (PDZ binding kinase)
- MKI67 (marker of proliferation Ki-67)
- RRM2 (ribonucleotide reductase regulatory subunit M2)
- BYSL (bystin like)
- AURKA (aurora kinase A)
